Organism: Homo sapiens
Source: Enrichr library LINCS L1000 Chem Pert
Set type: genes differentially expressed after treatment with a drug or compound
Resource: https://clue.io/

Up-regulated or higher (52):
FAIM, MIF, ALDH6A1, ARHGAP15, RAB11FIP2, GNAS, GPC1, CENPS, DDX10, APOA1, ASXL2, AKR1C1, CACTIN, HFE, DYRK1B, DTNA, AP1M2, ATP2C1, FAM20B, ADCY2, C5, ARID1A, CCDC92, ATXN7L1, EIF4ENIF1,
CPNE3, HAVCR1, CD164, COPS7A, RHEB, DR1, EXT2, ABHD2, HADHB, CACNA1I, FBP2, DNASE1L1, CSHL1, ALDH3B1, CPS1, CDADC1, GAS2, CEP135, CPS1-IT1, BTC, PPP1R14B, CASP2, CSN1S1, DMAC2, ARL2BP,
CFLAR, HTT

Down-regulated or lower (77):
ZNF821, ZNF83, ASGR2, PAIP1, LAMC3, CHAC1, SNAP25, CD7, EPAS1, IGHM, PMP22, MELK, NPBWR2, ITPR1, ATN1, CXCR5, CDC25C, AGO2, CBX8, PRPF18, LHCGR, RAP1GAP, TANC2, IL16, KERA,
NPRL3, HSPH1, CYP4F12, CHD8, NOX1, KCNQ2, FBXO9, FPGS, SIGLEC8, INTS9, LPAL2, YRDC, CD68, TALDO1, IKBKB, EFCAB11, PTMA, HTR2C, SHTN1, TAF6, TJAP1, BRCA2, CHRNG, BCAR3, EPB41L3,
KYAT3, KCNJ12, NALF2, IDH3B, CEP104, KDR, NPAS2, MARS1, CDK16, CD4, SPICE1, MSX1, NOTCH2NLA, ITGA2B, LSM14A, MPZL1, HEY1, RPAP1, HTR3A, BTF3P11, ZNF862, FSD1, TGFBR2, PUS7L, BPHL,
ATOSB, IPO13

Set: CPC006 EFO27 6H-gw 843682x-10.0
